Set: TRAM-34
Species: Homo sapiens
Database: Enrichr library Proteomics Drug Atlas 2023
Set type: proteins whose abundance changes after treatment with a compound
Resource: https://www.nature.com/articles/s41587-022-01539-0

Up-regulated or higher (148):
TUFT1, PLEKHB1, TST, CALB2, CLNS1A, XRCC5, CDC34, FKBPL, ZNF611, RABGAP1L, RGN, SBNO2, TEP1, CYP24A1, STYX, PALM, SLC19A2, RCAN3, ARL14EPL, LUC7L2, TOM1L2, GTF2IRD1, FBXO10, RFX2, PBXIP1,
DOCK11, HRH1, EPS15, S100A2, SEMA4G, NLRC3, ZNF808, BORA, UBE2R2, WIPI1, POLE4, CCDC91, AKT1S1, ZNF367, ZNF146, PPP4R4, ITGB8, ZNF428, MYO15A, GALT, HACL2, NAA38, COX16, SYNPO, ZNF226,
PLEKHJ1, TOB1, RNF8, CCP110, ASIC1, CLU, SLC38A2, LMO4, MYRF, TFAP2E, METAP1D, GCSH, TSR2, LARGE2, G2E3, ITGA7, SUPT4H1, LAPTM4A, RCN2, TTYH3, KANK2, FAT2, PEG10, PCMTD1, PPP1R11,
PACRGL, PCSK9, PTP4A2, SYAP1, LMCD1, DOP1A, MCFD2, COA5, MARCHF6, CEP70, NDEL1, RNF126, ANKS6, PHLDA3, GLI2, TPM3, AKR1C3, C2CD3, PLEKHA4, IGSF8, UQCRB, PDCD4, ZKSCAN2, GTSF1, ADCK1,
COL6A3, SMAD1, PTMS, HTD2, RMDN2, PPP1R2, MYO7B, TMC4, ERCC6L2, BOK, CEMIP, TCOF1, NRBP2, CHRNA5, SH2B3, NPTXR, TMEM64, NR1H2, CERCAM, CA8, NR4A1, RNF13, PCLO, HAPLN3, B4GALT3,
RNF130, VWA5B2, DAPK2, CLSTN1, ADAM22, CLGN, HMCN1, SEMA3C, RGS12, ALDOA, BMP4, STYK1, FTL, HMGCR, CCHCR1, LIME1, TMBIM6, FYN, MYO15B, DPP4, RCN1, CLASP1, LRRC28

Down-regulated or lower (147):
- ABCA3 (ATP binding cassette subfamily A member 3)
- ABRAXAS1 (abraxas 1, BRCA1 A complex subunit)
- ABTB2 (ankyrin repeat and BTB domain containing 2)
- ACIN1 (apoptotic chromatin condensation inducer 1)
- ACVR2A (activin A receptor type 2A)
- ADARB1 (adenosine deaminase RNA specific B1)
- ADGRF1 (adhesion G protein-coupled receptor F1)
- ALDH1A1 (aldehyde dehydrogenase 1 family member A1)
- ALG10B (ALG10 alpha-1,2-glucosyltransferase B)
- ALK (ALK receptor tyrosine kinase)
- ANKRD36C (ankyrin repeat domain 36C)
- APLP1 (amyloid beta precursor like protein 1)
- ARFRP1 (ARF related protein 1)
- ARL13B (ARF like GTPase 13B)
- ARMCX5 (armadillo repeat containing X-linked 5)
- ATP6V1F (ATPase H+ transporting V1 subunit F)
- B2M (beta-2-microglobulin)
- BCL2L12 (BCL2 like 12)
- BCL3 (BCL3 transcription coactivator)
- BEND7 (BEN domain containing 7)
- BET1L (Bet1 golgi vesicular membrane trafficking protein like)
- BHLHA15 (basic helix-loop-helix family member a15)
- BLOC1S5 (biogenesis of lysosomal organelles complex 1 subunit 5)
- CAPZB (capping actin protein of muscle Z-line subunit beta)
- CCDC110 (coiled-coil domain containing 110)
- CD81 (CD81 molecule)
- CHST3 (carbohydrate sulfotransferase 3)
- CNEP1R1 (CTD nuclear envelope phosphatase 1 regulatory subunit 1)
- CNTLN (centlein)
- COQ2 (coenzyme Q2, polyprenyltransferase)
- COX10 (cytochrome c oxidase assembly factor heme A:farnesyltransferase COX10)
- CPA4 (carboxypeptidase A4)
- CUX2 (cut like homeobox 2)
- CYP4V2 (cytochrome P450 family 4 subfamily V member 2)
- DEGS1 (delta 4-desaturase, sphingolipid 1)
- DES (desmin)
- DNASE1L1 (deoxyribonuclease 1 like 1)
- EEF1A1 (eukaryotic translation elongation factor 1 alpha 1)
- EEF1AKMT4-ECE2 (EEF1AKMT4-ECE2 readthrough)
- ELK3 (ETS transcription factor ELK3)
- ELMO1 (engulfment and cell motility 1)
- EPB41L1 (erythrocyte membrane protein band 4.1 like 1)
- EPB41L5 (erythrocyte membrane protein band 4.1 like 5)
- FAM241A (family with sequence similarity 241 member A)
- FBXO44 (F-box protein 44)
- FBXW7 (F-box and WD repeat domain containing 7)
- FOSL1 (FOS like 1, AP-1 transcription factor subunit)
- FXN (frataxin)
- GALNT14 (polypeptide N-acetylgalactosaminyltransferase 14)
- GALNT5 (polypeptide N-acetylgalactosaminyltransferase 5)
- GATA2 (GATA binding protein 2)
- GATA6 (GATA binding protein 6)
- GCNT1 (glucosaminyl (N-acetyl) transferase 1)
- GGACT (gamma-glutamylamine cyclotransferase)
- GLT8D1 (glycosyltransferase 8 domain containing 1)
- GRAMD1A (GRAM domain containing 1A)
- HAS3 (hyaluronan synthase 3)
- HFE (homeostatic iron regulator)
- HLA-E (major histocompatibility complex, class I, E)
- HSD11B2 (hydroxysteroid 11-beta dehydrogenase 2)
- KAZN (kazrin, periplakin interacting protein)
- KIF3B (kinesin family member 3B)
- KLF4 (KLF transcription factor 4)
- KMT2B (lysine methyltransferase 2B)
- KSR2 (kinase suppressor of ras 2)
- LMBR1 (limb development membrane protein 1)
- LRFN4 (leucine rich repeat and fibronectin type III domain containing 4)
- LSM11 (LSM11, U7 small nuclear RNA associated)
- MCTP2 (multiple C2 and transmembrane domain containing 2)
- METRNL (meteorin like, glial cell differentiation regulator)
- MGLL (monoglyceride lipase)
- MKS1 (MKS transition zone complex subunit 1)
- MOSPD1 (motile sperm domain containing 1)
- MTRES1 (mitochondrial transcription rescue factor 1)
- MYADM (myeloid associated differentiation marker)
- MYO3A (myosin IIIA)
- NCSTN (nicastrin)
- NOL3 (nucleolar protein 3)
- NOS1 (nitric oxide synthase 1)
- NPHP3 (nephrocystin 3)
- NR1D2 (nuclear receptor subfamily 1 group D member 2)
- NT5E (5'-nucleotidase ecto)
- PAQR7 (progestin and adipoQ receptor family member 7)
- PARP8 (poly(ADP-ribose) polymerase family member 8)
- PHLPP2 (PH domain and leucine rich repeat protein phosphatase 2)
- PLAUR (plasminogen activator, urokinase receptor)
- PLCB4 (phospholipase C beta 4)
- POMT1 (protein O-mannosyltransferase 1)
- PPP1R26 (protein phosphatase 1 regulatory subunit 26)
- PRKD3 (protein kinase D3)
- PRKRIP1 (PRKR interacting protein 1)
- PSEN2 (presenilin 2)
- PSMD4 (proteasome 26S subunit ubiquitin receptor, non-ATPase 4)
- PTBP1 (polypyrimidine tract binding protein 1)
- PTGES (prostaglandin E synthase)
- RAD54L (RAD54 like)
- RFNG (RFNG O-fucosylpeptide 3-beta-N-acetylglucosaminyltransferase)
- RHBDD2 (rhomboid domain containing 2)
- RNF145 (ring finger protein 145)
- RNF5 (ring finger protein 5)
- RRAGC (Ras related GTP binding C)
- S100A16 (S100 calcium binding protein A16)
- SAXO6 (stabilizer of axonemal microtubules 6)
- SCD (stearoyl-CoA desaturase)
- SCNN1A (sodium channel epithelial 1 subunit alpha)
- SEC11C (SEC11 homolog C, signal peptidase complex subunit)
- SESN1 (sestrin 1)
- SET (SET nuclear proto-oncogene)
- SGSH (N-sulfoglucosamine sulfohydrolase)
- SIAH2 (siah E3 ubiquitin protein ligase 2)
- SIGMAR1 (sigma receptor chaperone 1)
- SLC12A8 (solute carrier family 12 member 8)
- SLC30A3 (solute carrier family 30 member 3)
- SLF1 (SMC5/6 complex localization factor 1)
- SMAP1 (small ArfGAP 1)
- SMTN (smoothelin)
- SNTA1 (syntrophin alpha 1)
- SOX12 (SRY-box transcription factor 12)
- SP140L (SP140 like nuclear body protein)
- SREBF1 (sterol regulatory element binding transcription factor 1)
- STK25 (serine/threonine kinase 25)
- STOML1 (stomatin like 1)
- TCTN3 (tectonic family member 3)
- TEN1 (TEN1 subunit of CST complex)
- TM2D3 (TM2 domain containing 3)
- TMEM200A (transmembrane protein 200A)
- TMEM219 (transmembrane protein 219)
- TMX2 (thioredoxin related transmembrane protein 2)
- TNFAIP3 (TNF alpha induced protein 3)
- TOMM5 (translocase of outer mitochondrial membrane 5)
- TPGS2 (tubulin polyglutamylase complex subunit 2)
- TPST1 (tyrosylprotein sulfotransferase 1)
- TRAF3 (TNF receptor associated factor 3)
- TRIM14 (tripartite motif containing 14)
- TRIM7 (tripartite motif containing 7)
- TSPAN5 (tetraspanin 5)
- TTC9C (tetratricopeptide repeat domain 9C)
- UNKL (unk like zinc finger)
- UPP1 (uridine phosphorylase 1)
- VMA12 (vacuolar ATPase assembly factor VMA12)
- WNT10B (Wnt family member 10B)
- XRCC2 (X-ray repair cross complementing 2)
- ZBTB8A (zinc finger and BTB domain containing 8A)
- ZFPL1 (zinc finger protein like 1)
- ZNF2 (zinc finger protein 2)
- ZNF524 (zinc finger protein 524)
- ZSCAN20 (zinc finger and SCAN domain containing 20)
